Organism: Homo sapiens
Source: Enrichr library LINCS L1000 Chem Pert
Set type: genes differentially expressed after treatment with a drug or compound
Resource: https://clue.io/

Up-regulated or higher (115):
- SGK1 (serum/glucocorticoid regulated kinase 1)
- RAP1GAP (RAP1 GTPase activating protein)
- PHF1 (PHD finger protein 1)
- CD47 (CD47 molecule)
- CAMLG (calcium modulating ligand)
- KIZ (kizuna centrosomal protein)
- WDR45 (WD repeat domain 45)
- SCNN1A (sodium channel epithelial 1 subunit alpha)
- GPX3 (glutathione peroxidase 3)
- SOX4 (SRY-box transcription factor 4)
- STXBP1 (syntaxin binding protein 1)
- ATP9A (ATPase phospholipid transporting 9A)
- WIPI1 (WD repeat domain, phosphoinositide interacting 1)
- SLC34A2 (solute carrier family 34 member 2)
- TM7SF2 (transmembrane 7 superfamily member 2)
- MN1 (MN1 proto-oncogene, transcriptional regulator)
- ERBB2 (erb-b2 receptor tyrosine kinase 2)
- ZBTB18 (zinc finger and BTB domain containing 18)
- IFI27 (interferon alpha inducible protein 27)
- LINC00342 (long independently transcribed non-coding RNA 342)
- DCT (dopachrome tautomerase)
- NOTCH2NLA (notch 2 N-terminal like A)
- TNFSF10 (TNF superfamily member 10)
- HLA-E (major histocompatibility complex, class I, E)
- TUBA1A (tubulin alpha 1a)
- PCCA (propionyl-CoA carboxylase subunit alpha)
- PLEKHB1 (pleckstrin homology domain containing B1)
- BNIP3L (BCL2 interacting protein 3 like)
- FOXO4 (forkhead box O4)
- ANXA4 (annexin A4)
- GOLGA8A (golgin A8 family member A)
- VAT1 (vesicle amine transport 1)
- PLCB4 (phospholipase C beta 4)
- CDIPT (CDP-diacylglycerol--inositol 3-phosphatidyltransferase)
- NBR1 (NBR1 autophagy cargo receptor)
- CLDN3 (claudin 3)
- TPP1 (tripeptidyl peptidase 1)
- AAMDC (adipogenesis associated Mth938 domain containing)
- DUSP10 (dual specificity phosphatase 10)
- PDGFC (platelet derived growth factor C)
- GNAS (GNAS complex locus)
- PSMB8 (proteasome 20S subunit beta 8)
- TCF7L2 (transcription factor 7 like 2)
- RAP2A (RAP2A, member of RAS oncogene family)
- N4BP2L2 (NEDD4 binding protein 2 like 2)
- KLHL24 (kelch like family member 24)
- SULT1A1 (sulfotransferase family 1A member 1)
- ALDOC (aldolase, fructose-bisphosphate C)
- PINK1 (PTEN induced kinase 1)
- PDCD6 (programmed cell death 6)
- IRS2 (insulin receptor substrate 2)
- RAB11FIP2 (RAB11 family interacting protein 2)
- CALCOCO1 (calcium binding and coiled-coil domain 1)
- CAPG (capping actin protein, gelsolin like)
- WNK1 (WNK lysine deficient protein kinase 1)
- PRUNE2 (prune homolog 2 with BCH domain)
- SORL1 (sortilin related receptor 1)
- SERPINA1 (serpin family A member 1)
- RHOV (ras homolog family member V)
- ANKRD10 (ankyrin repeat domain 10)
- MVP (major vault protein)
- LAMC1 (laminin subunit gamma 1)
- RB1CC1 (RB1 inducible coiled-coil 1)
- SLC1A1 (solute carrier family 1 member 1)
- PCK1 (phosphoenolpyruvate carboxykinase 1)
- SPP1 (secreted phosphoprotein 1)
- CD55 (CD55 molecule (Cromer blood group))
- CTSB (cathepsin B)
- ADD3 (adducin 3)
- ANK3 (ankyrin 3)
- AKR1C3 (aldo-keto reductase family 1 member C3)
- RAB4A (RAB4A, member RAS oncogene family)
- WDTC1 (WD and tetratricopeptide repeats 1)
- TRIM8 (tripartite motif containing 8)
- FOLR1 (folate receptor alpha)
- NUPR1 (nuclear protein 1, transcriptional regulator)
- NPC2 (NPC intracellular cholesterol transporter 2)
- MLPH (melanophilin)
- RALGDS (ral guanine nucleotide dissociation stimulator)
- MTSS1 (MTSS I-BAR domain containing 1)
- HOOK2 (hook microtubule tethering protein 2)
- SCAMP1 (secretory carrier membrane protein 1)
- NNMT (nicotinamide N-methyltransferase)
- HMGCS1 (3-hydroxy-3-methylglutaryl-CoA synthase 1)
- NPIPA1 (nuclear pore complex interacting protein family member A1)
- NEAT1 (nuclear paraspeckle assembly transcript 1)
- IGBP1 (immunoglobulin binding protein 1)
- RSRP1 (arginine and serine rich protein 1)
- ZNF91 (zinc finger protein 91)
- MSLN (mesothelin)
- CELF2 (CUGBP Elav-like family member 2)
- SQSTM1 (sequestosome 1)
- SLC35E2B (solute carrier family 35 member E2B)
- BEX3 (brain expressed X-linked 3)
- SFXN3 (sideroflexin 3)
- BAZ2B (bromodomain adjacent to zinc finger domain 2B)
- ATP6V1D (ATPase H+ transporting V1 subunit D)
- CUTA (cutA divalent cation tolerance homolog)
- LCN2 (lipocalin 2)
- SERINC5 (serine incorporator 5)
- DYNLT3 (dynein light chain Tctex-type 3)
- SERF2 (small EDRK-rich factor 2)
- CST1 (cystatin SN)
- ERBB3 (erb-b2 receptor tyrosine kinase 3)
- HSD17B11 (hydroxysteroid 17-beta dehydrogenase 11)
- ARL6IP5 (ARF like GTPase 6 interacting protein 5)
- YPEL5 (yippee like 5)
- ANKRD36B (ankyrin repeat domain 36B)
- WFDC2 (WAP four-disulfide core domain 2)
- SCD (stearoyl-CoA desaturase)
- IDS (iduronate 2-sulfatase)
- RRAGC (Ras related GTP binding C)
- SDCBP (syndecan binding protein)
- CREBL2 (cAMP responsive element binding protein like 2)
- TXNIP (thioredoxin interacting protein)

Down-regulated or lower (115):
- TNC (tenascin C)
- RAN (RAN, member RAS oncogene family)
- AK2 (adenylate kinase 2)
- SPARCL1 (SPARC like 1)
- RRM1 (ribonucleotide reductase catalytic subunit M1)
- PNP (purine nucleoside phosphorylase)
- CDC20 (cell division cycle 20)
- NOLC1 (nucleolar and coiled-body phosphoprotein 1)
- COL3A1 (collagen type III alpha 1 chain)
- COL5A2 (collagen type V alpha 2 chain)
- TAGLN (transgelin)
- NME1 (NME/NM23 nucleoside diphosphate kinase 1)
- PDE4B (phosphodiesterase 4B)
- MYCBP (MYC binding protein)
- CDCA3 (cell division cycle associated 3)
- CHEK2 (checkpoint kinase 2)
- MAD2L1 (mitotic arrest deficient 2 like 1)
- SNRPA1 (small nuclear ribonucleoprotein polypeptide A')
- MALL (mal, T cell differentiation protein like)
- ESPL1 (extra spindle pole bodies like 1, separase)
- LMNB1 (lamin B1)
- HPRT1 (hypoxanthine phosphoribosyltransferase 1)
- LIG1 (DNA ligase 1)
- CCNF (cyclin F)
- CSE1L (chromosome segregation 1 like)
- APOBEC3B (apolipoprotein B mRNA editing enzyme catalytic subunit 3B)
- PBK (PDZ binding kinase)
- SRM (spermidine synthase)
- GOLT1B (golgi transport 1B)
- BIRC5 (baculoviral IAP repeat containing 5)
- CDKN3 (cyclin dependent kinase inhibitor 3)
- FOXM1 (forkhead box M1)
- IL1RN (interleukin 1 receptor antagonist)
- HLA-DQB1 (major histocompatibility complex, class II, DQ beta 1)
- NDC1 (NDC1 transmembrane nucleoporin)
- FABP5 (fatty acid binding protein 5)
- TRIP13 (thyroid hormone receptor interactor 13)
- PRC1 (protein regulator of cytokinesis 1)
- SPRR3 (small proline rich protein 3)
- YWHAE (tyrosine 3-monooxygenase/tryptophan 5-monooxygenase activation protein epsilon)
- GNG11 (G protein subunit gamma 11)
- CSTA (cystatin A)
- HMGB2 (high mobility group box 2)
- HOPX (HOP homeobox)
- GSDME (gasdermin E)
- SLC2A4RG (SLC2A4 regulator)
- SMC4 (structural maintenance of chromosomes 4)
- MSH2 (mutS homolog 2)
- RANBP1 (RAN binding protein 1)
- ASF1B (anti-silencing function 1B histone chaperone)
- BOP1 (BOP1 ribosomal biogenesis factor)
- SPRR1A (small proline rich protein 1A)
- MRPL12 (mitochondrial ribosomal protein L12)
- GINS1 (GINS complex subunit 1)
- TOP2A (DNA topoisomerase II alpha)
- TK1 (thymidine kinase 1)
- CPE (carboxypeptidase E)
- POSTN (periostin)
- TPX2 (TPX2 microtubule nucleation factor)
- SKIC8 (SKI8 subunit of superkiller complex)
- EREG (epiregulin)
- RFC3 (replication factor C subunit 3)
- GINS2 (GINS complex subunit 2)
- RRM2 (ribonucleotide reductase regulatory subunit M2)
- AURKA (aurora kinase A)
- LTF (lactotransferrin)
- ANP32E (acidic nuclear phosphoprotein 32 family member E)
- GCH1 (GTP cyclohydrolase 1)
- RFC2 (replication factor C subunit 2)
- PKP1 (plakophilin 1)
- DNAJC9 (DnaJ heat shock protein family (Hsp40) member C9)
- PLK1 (polo like kinase 1)
- EFEMP1 (EGF-like fibulin extracellular matrix protein 1)
- KRT14 (keratin 14)
- COL5A1 (collagen type V alpha 1 chain)
- CDK1 (cyclin dependent kinase 1)
- CD320 (CD320 molecule)
- FEN1 (flap structure-specific endonuclease 1)
- EZH2 (enhancer of zeste 2 polycomb repressive complex 2 subunit)
- PCLAF (PCNA clamp associated factor)
- DTL (denticleless E3 ubiquitin protein ligase adapter)
- ODC1 (ornithine decarboxylase 1)
- LUM (lumican)
- CKS1B (CDC28 protein kinase regulatory subunit 1B)
- CENPU (centromere protein U)
- LPAR1 (lysophosphatidic acid receptor 1)
- C1QBP (complement C1q binding protein)
- PPIF (peptidylprolyl isomerase F)
- HLA-DQA1 (major histocompatibility complex, class II, DQ alpha 1)
- LBR (lamin B receptor)
- UBE2C (ubiquitin conjugating enzyme E2 C)
- MELK (maternal embryonic leucine zipper kinase)
- MCM7 (minichromosome maintenance complex component 7)
- ZWINT (ZW10 interacting kinetochore protein)
- TFRC (transferrin receptor)
- SNRPD1 (small nuclear ribonucleoprotein D1 polypeptide)
- CDCA8 (cell division cycle associated 8)
- FANCI (FA complementation group I)
- MCM4 (minichromosome maintenance complex component 4)
- NETO2 (neuropilin and tolloid like 2)
- CKS2 (CDC28 protein kinase regulatory subunit 2)
- NEK2 (NIMA related kinase 2)
- CDC6 (cell division cycle 6)
- MYBL2 (MYB proto-oncogene like 2)
- NUP107 (nucleoporin 107)
- FOSL1 (FOS like 1, AP-1 transcription factor subunit)
- TNFAIP6 (TNF alpha induced protein 6)
- YKT6 (YKT6 vesicular SNARE protein)
- CCNA2 (cyclin A2)
- PCNA (proliferating cell nuclear antigen)
- SUV39H1 (SUV39H1 histone lysine methyltransferase)
- VRK1 (VRK serine/threonine kinase 1)
- TYMS (thymidylate synthetase)
- STMN1 (stathmin 1)
- RACGAP1 (Rac GTPase activating protein 1)

Gene set: LJP006 HT29 24H-GDC-0941-10
